Carvedilol
Homo sapiens, Enrichr library Proteomics Drug Atlas 2023

Set type: proteins whose abundance changes after treatment with a compound
Resource: https://www.nature.com/articles/s41587-022-01539-0

Up-regulated or higher (148):
- ABHD2 (abhydrolase domain containing 2, acylglycerol lipase)
- ACACA (acetyl-CoA carboxylase alpha)
- ACACB (acetyl-CoA carboxylase beta)
- ACAT2 (acetyl-CoA acetyltransferase 2)
- ACSL3 (acyl-CoA synthetase long chain family member 3)
- ACSS2 (acyl-CoA synthetase short chain family member 2)
- ADGRF1 (adhesion G protein-coupled receptor F1)
- ADGRG1 (adhesion G protein-coupled receptor G1)
- ALDH1A1 (aldehyde dehydrogenase 1 family member A1)
- ALDOC (aldolase, fructose-bisphosphate C)
- ANP32A (acidic nuclear phosphoprotein 32 family member A)
- APLP2 (amyloid beta precursor like protein 2)
- APOB (apolipoprotein B)
- APOL2 (apolipoprotein L2)
- ARL2BP (ARF like GTPase 2 binding protein)
- AZGP1 (alpha-2-glycoprotein 1, zinc-binding)
- BID (BH3 interacting domain death agonist)
- BSDC1 (BSD domain containing 1)
- CBY1 (chibby 1, beta catenin antagonist)
- CD63 (CD63 molecule)
- CD81 (CD81 molecule)
- CLNS1A (chloride nucleotide-sensitive channel 1A)
- CYP1A1 (cytochrome P450 family 1 subfamily A member 1)
- CYP24A1 (cytochrome P450 family 24 subfamily A member 1)
- CYP4V2 (cytochrome P450 family 4 subfamily V member 2)
- CYP51A1 (cytochrome P450 family 51 subfamily A member 1)
- DESI2 (desumoylating isopeptidase 2)
- DHCR24 (24-dehydrocholesterol reductase)
- DHCR7 (7-dehydrocholesterol reductase)
- DHRS2 (dehydrogenase/reductase 2)
- DLG1 (discs large MAGUK scaffold protein 1)
- ELOVL6 (ELOVL fatty acid elongase 6)
- ERG28 (ergosterol biosynthesis 28 homolog)
- ERVK3-1 (endogenous retrovirus group K3 member 1)
- FADS1 (fatty acid desaturase 1)
- FAM241B (family with sequence similarity 241 member B)
- FAR1 (fatty acyl-CoA reductase 1)
- FASN (fatty acid synthase)
- FDFT1 (farnesyl-diphosphate farnesyltransferase 1)
- FDPS (farnesyl diphosphate synthase)
- FGFBP1 (fibroblast growth factor binding protein 1)
- FUT1 (fucosyltransferase 1 (H blood group))
- GINM1 (glycosylated integral membrane protein 1)
- GNE (glucosamine (UDP-N-acetyl)-2-epimerase/N-acetylmannosamine kinase)
- GPRC5A (G protein-coupled receptor class C group 5 member A)
- GRAMD4 (GRAM domain containing 4)
- GSTT2 (glutathione S-transferase theta 2 (gene/pseudogene))
- GTF2A1 (general transcription factor IIA subunit 1)
- HID1 (HID1 domain containing)
- HMGCR (3-hydroxy-3-methylglutaryl-CoA reductase)
- HMGCS1 (3-hydroxy-3-methylglutaryl-CoA synthase 1)
- HSD17B7 (hydroxysteroid 17-beta dehydrogenase 7)
- HYKK (hydroxylysine kinase)
- IDI1 (isopentenyl-diphosphate delta isomerase 1)
- IL10RB (interleukin 10 receptor subunit beta)
- IRF9 (interferon regulatory factor 9)
- ITM2B (integral membrane protein 2B)
- ITM2C (integral membrane protein 2C)
- LAPTM4A (lysosomal protein transmembrane 4 alpha)
- LDLR (low density lipoprotein receptor)
- LIFR (LIF receptor subunit alpha)
- LPIN1 (lipin 1)
- LRP10 (LDL receptor related protein 10)
- LRRC7 (leucine rich repeat containing 7)
- LSS (lanosterol synthase)
- MARCKS (myristoylated alanine rich protein kinase C substrate)
- MCL1 (MCL1 apoptosis regulator, BCL2 family member)
- MEGF9 (multiple EGF like domains 9)
- MGST1 (microsomal glutathione S-transferase 1)
- MICA (MHC class I polypeptide-related sequence A)
- MICB (MHC class I polypeptide-related sequence B)
- MICOS10 (mitochondrial contact site and cristae organizing system subunit 10)
- MLXIPL (MLX interacting protein like)
- MPV17L2 (MPV17 mitochondrial inner membrane protein like 2)
- MSMO1 (methylsterol monooxygenase 1)
- MVD (mevalonate diphosphate decarboxylase)
- MVK (mevalonate kinase)
- MYL3 (myosin light chain 3)
- MYRF (myelin regulatory factor)
- NAP1L1 (nucleosome assembly protein 1 like 1)
- NBR1 (NBR1 autophagy cargo receptor)
- NCOA4 (nuclear receptor coactivator 4)
- NDFIP1 (Nedd4 family interacting protein 1)
- NDFIP2 (Nedd4 family interacting protein 2)
- NDUFA11 (NADH:ubiquinone oxidoreductase subunit A11)
- NPC1 (NPC intracellular cholesterol transporter 1)
- NRIP1 (nuclear receptor interacting protein 1)
- NSDHL (NAD(P) dependent 3-beta-hydroxysteroid dehydrogenase NSDHL)
- PAH (phenylalanine hydroxylase)
- PAIP2 (poly(A) binding protein interacting protein 2)
- PBXIP1 (PBX homeobox interacting protein 1)
- PCSK9 (proprotein convertase subtilisin/kexin type 9)
- PCYT2 (phosphate cytidylyltransferase 2, ethanolamine)
- PHLDA3 (pleckstrin homology like domain family A member 3)
- PLPP2 (phospholipid phosphatase 2)
- PRELID1 (PRELI domain containing 1)
- PRELID3B (PRELI domain containing 3B)
- PRRG1 (proline rich and Gla domain 1)
- PRSS23 (serine protease 23)
- PRSS8 (serine protease 8)
- PTMA (prothymosin alpha)
- PTMS (parathymosin)
- PTP4A1 (protein tyrosine phosphatase 4A1)
- PTP4A2 (protein tyrosine phosphatase 4A2)
- PTTG1IP (PTTG1 interacting protein)
- RCN2 (reticulocalbin 2)
- RDH11 (retinol dehydrogenase 11)
- RHOBTB3 (Rho related BTB domain containing 3)
- RNF13 (ring finger protein 13)
- RNF130 (ring finger protein 130)
- RNF145 (ring finger protein 145)
- RTN2 (reticulon 2)
- RTN4R (reticulon 4 receptor)
- RWDD1 (RWD domain containing 1)
- SAYSD1 (SAYSVFN motif domain containing 1)
- SC5D (sterol-C5-desaturase)
- SCARB1 (scavenger receptor class B member 1)
- SCD (stearoyl-CoA desaturase)
- SLC25A1 (solute carrier family 25 member 1)
- SLC35F3 (solute carrier family 35 member F3)
- SLC49A4 (solute carrier family 49 member 4)
- SPINT2 (serine peptidase inhibitor, Kunitz type 2)
- SQLE (squalene epoxidase)
- SREBF2 (sterol regulatory element binding transcription factor 2)
- SYNE1 (spectrin repeat containing nuclear envelope protein 1)
- SYNE4 (spectrin repeat containing nuclear envelope family member 4)
- TAX1BP1 (Tax1 binding protein 1)
- TIMM23 (translocase of inner mitochondrial membrane 23)
- TIMM23B (translocase of inner mitochondrial membrane 23 homolog B)
- TLE1 (TLE family member 1, transcriptional corepressor)
- TLR9 (toll like receptor 9)
- TM7SF2 (transmembrane 7 superfamily member 2)
- TMEM128 (transmembrane protein 128)
- TMEM135 (transmembrane protein 135)
- TMEM200A (transmembrane protein 200A)
- TMEM59 (transmembrane protein 59)
- TNFSF9 (TNF superfamily member 9)
- TNNC2 (troponin C2, fast skeletal type)
- TPM2 (tropomyosin 2)
- TPM4 (tropomyosin 4)
- TRIM2 (tripartite motif containing 2)
- TSPAN3 (tetraspanin 3)
- TSR2 (TSR2 ribosome maturation factor)
- UBE2H (ubiquitin conjugating enzyme E2 H)
- UNC13D (unc-13 homolog D)
- WNT16 (Wnt family member 16)
- YBX3 (Y-box binding protein 3)
- ZNF428 (zinc finger protein 428)

Down-regulated or lower (147):
DNAH5, FKBP1A, ANKRD24, CDON, RSAD1, KAZN, HEBP1, ZBTB12, COMMD2, SRXN1, PRDX1, CHCHD1, DES, ALKBH1, POLR1D, GUCD1, ZNF302, MTRF1L, ACIN1, NFE2L3, ZNF225, JMJD4, MCEE, OSTF1, ARSK,
TNFAIP1, WDR73, COA7, MINDY4, CETN2, ASAH1, ANKLE1, ZNF697, ESPN, CFAP57, AURKAIP1, KCNK5, ODC1, TOP1MT, ZNF616, MCOLN1, CREBZF, VWA3B, ZNF431, PFDN2, TXNL4B, LYRM1, GK5, ZNF320, FASTKD3,
MMAA, DAP, SLC44A2, ZKSCAN2, NPDC1, GRK5, TRMT112, RNPEPL1, NOS3, RFNG, RANBP1, NSUN3, PUSL1, CUX2, S100A11, NDUFAF3, TAX1BP3, SUMO3, MTFR1L, ATG13, CCT6B, DENND4B, ASB3, SLC41A2, FANCC,
DNLZ, SERPINE1, FAAP24, ROBO3, NT5C, ZNF766, HSH2D, YDJC, CIB1, TMPO, NFKBIE, MT1E, PPTC7, VGF, ST6GALNAC4, C1QTNF3, COX10, BET1L, ARG2, RPS12, PPT1, SDR39U1, COQ4, NIPA2, NFYA,
SDF4, MALSU1, MAP2K5, TOX2, IDUA, TBCA, HNRNPU, PLIN2, NAGS, NAAA, ITGB3BP, FAM234B, MT1F, HSPE1, ZFHX2, SNRNP35, JUN, SDHAF3, RPS21, PDE4B, NDOR1, CAPRIN2, SBSN, RCHY1, DNAH6,
CLDN3, SMIM19, TOLLIP, VCPKMT, MT2A, VHL, BPTF, PARK7, FUBP1, KCNK1, PPP1R14C, ALDOA, PSMF1, GTPBP3, SF3B4, ENTPD2, SNX15, GREB1, CCDC85B, ACAD10, INAVA, CTSC
